BA-77-IP18_1uM
Homo sapiens, Harmonizome dataset NIBR DRUG-seq U2OS MoA Box Gene Expression Profiles

Dose=1uM, (r)-n-((5-(3-Chloro-4-cyanophenyl)pyridin-3-yl)(cyclopropyl)methyl)ethanesulfonamide, CYP11B2 gene inhibitor targeting CYP11B2 (Novartis, 66788819)

Link: https://pubchem.ncbi.nlm.nih.gov/compound/66788819
Set type: drug perturbation
Association: gene-drug perturbation associations by differential expression of gene following drug perturbation
Measurement: gene expression by RNA-seq

Increased expression (6):
- MYL6 (myosin light chain 6)
- RPL37 (ribosomal protein L37)
- RPLP2 (ribosomal protein lateral stalk subunit P2)
- RPL11 (ribosomal protein L11)
- RPL31 (ribosomal protein L31)
- PPIB (peptidylprolyl isomerase B)
